ULK1_knockout_198_GSE60778
Homo sapiens, Enrichr library Kinase Perturbations from GEO

Study: GSE60778
Set type: genes differentially expressed after knockdown, knockout, mutation or overexpression of the named gene
Resource: http://www.ncbi.nlm.nih.gov/geo/

Up-regulated or higher (300):
LRRFIP1 DUSP4 PTPN12 IMPACT POU2F1 FHL1 ERCC4 DLGAP5 TBC1D2 CMAS FBXO34 THSD1 STK40 CD164L2 ZFAND6 B3GNT5 DYM ZNF365 FRMD4A RASL11A WDR72 CREB5 PRKCD CAMK2D RNF103
CNTD1 PDGFRL E2F6 PAIP1 CYP11A1 NPR3 GALNT17 PRKX KRABD3 MATN2 SHROOM2 USP49 C14orf119 ICA1 ATP6V1H BCOR IGSF9 RHOBTB3 LGMN NTHL1 SCN10A LNPEP IRX1 BRWD3 CHMP7
RPS15A MAGI1 PJA1 FEZ2 LOC646862 ACTA1 SIGLEC10 FLT1 CLEC4A UBFD1 HIPK2 PBX1 RNPEP EFHD1 ST6GAL1 SAMD4A CDC42BPA FKTN ADGRE5 KCNK1 PPP1R26 SLC6A17 STK25 COL4A2 SNURF
CDK9 IFI16 PALB2 SLC16A6 KYAT1 CBX6 DCLK1 ZFP2 CBLB RNF24 FAT1 IQGAP1 TSC22D3 CLN3 BAZ2B RBFA TMEM87A USP47 VCAN SOD1 JAGN1 GALNT11 GUCY1A2 DDHD1 CCDC12
LRRC20 HOXD9 NSD2 CDC14B BEX3 CCDC68 DUSP16 PTTG1 PANX1 TEKTIP1 PDGFB CSRP1 RFX6 TDP1 SMS MFSD2A SLC17A5 SPECC1 TTN GJA5 URB1 MAP6 FHOD3 PIGK S1PR2
ZNF616 MBOAT2 CEACAM19 GPAT4 ATRX ODF2 SELENOW IRAK2 SPAG9 IGSF23 BOLL TMEM231 RTKN2 KRTAP4-3 FLRT3 GRID2 PARM1 PLA2G4E TSC22D1 PDZK1 EIF4E2 NDN METTL4 SH2D1B KAZALD1
LHX4 RPS6KA3 CSPG5 VEGFA CRYBA1 DOCK9 OVOS2P COL4A1 ZNF827 ADGRF5 CREB1 PBDC1 WDFY1 RBFOX1 LIMS2 IGFBP7 IRX2 POLR2F MYL9 SANBR NTN4 MCM6 PLEC PANK1 CCL4
PCED1A AHNAK PALM2AKAP2 SOAT2 SEMA3A TLCD3B SRC HDAC4 DHRS9 MMP3 ID4 ZNF703 ADAMTS12 FLOT1 ARHGAP1 SUPT16H ACSBG1 TOLLIP SH2D6 SCN1A LRP8 CDH3 PRKRA ZNF565 OR1D2
PRORP SCAF4 ZNF286A FITM1 BEX4 TMCC2 NHLRC4 EPB41L5 EPHA7 GADD45GIP1 ACTA2 GZMM RBBP7 HOXD13 COPS8 STK39 PRKG1 PRKAB2 GPR158 BAHCC1 QTMAN CD3E TTBK1 ATP8B1 EMC10
SHTN1 IRF3 PAWR MCTP1 RBM47 LITAF ZSCAN22 KRT19 KIF1B B3GALT6 PSTPIP1 ZNF324 TCF7L2 KIAA0930 COL4A6 HES3 PSEN2 TCF7L1 NECAP2 LAMC2 ERCC2 NRAP KRT80 BICDL1 TFPI2
SP7 FZD3 CDH2 C1orf54 RASGRP4 MOSPD1 SLC27A5 MGLL HPN ZMIZ1 GALNT18 SORBS1 PCDHA7 AKT1S1 GLIPR1 PRDM16 NECTIN2 PRSS27 CCDC39 OASL RPGR DBNDD2 DYNLT2 CLASP2 SERP2
LHFPL5 EDNRB LIN7A SATB1 FGFR2 PSMA8 PREX2 RRAGB ESYT2 PHKA1 ABCG2 MPDZ ARK2N NUCB1 OLFM1 HES6 GATA6 CNTF THSD4 APOBR CGA MYL12B RNF113A IGF2BP3 TRIM3

Down-regulated or lower (300):
SCO1, EN1, REV3L, CAPN10, RNASE2, FOXK1, RYR1, CRABP1, TRIM32, SUGP2, IL13, CNR1, IL33R, GAL, MEIS2, USP42, BORCS7, APH1A, EPB41L1, LHX9, CAV3, TBX3, MCF2L, PTGIS, USPL1,
CMTR2, SLCO4A1, ALG6, AIG1, GPR176, RAB38, GSAP, FCMR, SHOX2, DTNA, WSCD2, GJB3, IFI30, SPO11, GCNT1, ARMC2, CTHRC1, DIABLO, HOXB7, STN1, COPS7A, UNC93B1, MPG, DHPS, QPCT,
MAN2B1, LRBA, CREB3L1, TTC39C, BMP10, FBXO3, TRIP6, NT5E, LOC81691, SOX12, EFEMP2, PSD3, FARP2, STX18, POP5, AHCY, PSMD9, THEM6, LIF, TUBD1, CPTP, LRRC3C, NCAPD3, SLC35D4, CLDN10,
OPTN, APOA4, MYO5C, ARAP2, HM13, INSL6, PI4K2B, SOBP, NUDT7, ARL6IP5, CLIP2, GLCE, SPATA2, CD59, MVK, WDR75, TMEM17, POFUT3, PCDH7, BLK, NCAPG2, HOXC6, RAB5A, ZNF706, SYPL1,
SPATA3, DLG4, EPS8L1, RIPOR2, LRRC57, ALG9, DHRS4, MPRIP, TUBGCP4, CFLAR, MMAB, MYSM1, BICDL2, MLLT3, KLF11, FAIM2, TARS2, GPAT3, NAA10, ZNF608, CLIC4, ANGPTL3, HEBP2, MXD1, LPL,
OTOG, TAF1, TMTC4, NUP88, GABRB2, MMP23B, FOCAD, GALNT10, SNCA, ULK1, PRUNE1, GFPT1, DUSP3, GREM1, ECHDC2, EDIL3, LYPD8, ADCY3, IL2RA, MAP3K6, TEKT5, ANAPC7, CDC6, EMB, IL15,
PER3, POU4F2, MAP2K6, SYN1, CHMP6, COL4A4, POP4, STMN2, TTC9C, RIF1, EXOC3L4, PSME4, RHOJ, MARVELD1, GTPBP10, CLCN1, SOX5, MACROD2, TMEM237, SOX21, CKB, LIPA, COL7A1, VSIG10, EXOSC4,
GPAA1, ZNF496, MFN1, RBM10, FBLN5, RABL2A, SPINK5, NPM3, CCNO, LRWD1, EGFL7, COQ5, COXFA4L3, TRAPPC12, RIGI, MBTPS1, MAPK12, PARVB, RTTN, ZCCHC4, CXCL14, BAG5, TAF12, F5, NAA25,
UNC93A, NUP133, ATAD5, TP53RK, NET1, GTF2H3, TMEM70, PXN, P4HA2, UGT2B7, SOX2, GMEB1, NT5C3A, CPEB3, EPX, SH3BGRL2, NBR1, CXCL12, SSR4, HHAT, POLDIP3, TLL2, PGCKA1, BACE1, ESD,
REEP5, PDLIM4, NELFE, MTMR11, DCAKD, EMC3, CNTROB, CA12, CRLF3, PTRH2, HYDIN, UNC119B, ELMO2, TFAP2A, ASPH, UNC13C, BATF2, RPS7, LGI2, SMOC1, GPR153, OXNAD1, ITGAD, PHACTR1, HTRA1,
UFL1, SLIT3, LRRC45, GDNF, SOX7, ZHX1, ZFTRAF1, NAPEPLD, SIM2, SYCN, DIO2, EAF2, SNX15, MAPKAPK3, NMRAL1, ERLIN1, CLTC, USP48, CHAD, STAG1, GGACT, TCEANC2, SUMF2, MED23, HOXC10,
EPHB2, MRPS12, CDYL2, GSS, NEUROG2, SMC6, SLC9D1, SLC39A13, GAS7, PCLAF, KIRREL3, TEX261, STAC2, NUSAP1, ATM, RAI14, YME1L1, B4GALNT1, SLC75A1, SYTL5, DAPK1, CACNA1I, CELSR2, EPN2, NCAPG
